Set: CRCGN008_HEPG2_24H:O15
Species: Homo sapiens
Database: Harmonizome dataset Carcinogenome Chemical Perturbation Carcinogenicity Signatures
Description: 3'-methyl-4-dimethylaminoazobenzene 12.3 um perturbation at 24 h in HEPG2 (Carcinogenome)
Set type: small molecule perturbation
Association: gene-small molecule perturbation associations by differential expression of gene following small molecule perturbation
Measurement: gene expression by L1000 assay

Increased expression (248):
PPARG, ATP11B, INPP1, DDIT4, ABHD4, DDB2, MTHFD2, TXNRD1, ABCC5, CDPF1, FOSL1, BLCAP, RPL39L, P4HTM, RPS6KA1, BACE2, HOXA10, DNAJB2, E2F2, PMAIP1, ANKRD10, AMDHD2, RGS2, NISCH, CPSF4,
ABL1, PPIE, CIAO3, CCP110, SLC75A1, NUDT9, TBC1D31, IL4R, KHDC4, RALGDS, KEAP1, STX1A, MSRA, PCK2, RRAGA, BAX, IER3, TIAM1, TERF2IP, SESN1, TUBB6, MICALL1, CHAC1, ATF4, PRAF2,
KLHL21, KAT6A, GADD45A, CHN1, TERT, DUSP14, PLS1, IGHMBP2, SQSTM1, VAT1, GFOD1, RHOT2, CASC3, CDC25B, RRP12, PIWIL2, ZFPM1, IKBKE, KDM5A, ZBTB35, ABCB6, YARS1, XPC, RSRC2, SACM1L,
CAPN10, AEN, EIF2B4, MCOLN1, STK11, OSGEP, PLA2G4B, RAP1GAP, MYBPC3, ADAMTSL4, GSTT4, ZW10, DNM1L, TCERG1, TP53I3, ARHGEF2, CCNL1, WNT2, INTS6, CLK3, ZCCHC8, IARS1, TATDN2, RNF123, DCUN1D4,
RNF40, NPIPB5, ANKRA2, NEIL1, TUT7, HS3ST2, STXBP2, LMBR1L, DNAJB14, KDM3A, EIF4EBP1, ZNF589, PPRC1, CCDC86, S1PR4, CATSPERZ, NUP58, CDC45, AARSD1, GPRC5D, CHERP, RABL6, ALAS1, SMAD3, SRC,
TRMO, FASN, TSSC4, NR1D1, NOC4L, TSC1, POM121C, E4F1, SPSB3, OXCT2, DVL3, KDM7A, AGAP4, GFRA4, GJA3, MDM2, SLC1A5, HGS, NOL8, IKZF1, DNAJA4, CSNK1E, CLCN7, UFM1, NOP14,
TEX10, CAMTA2, CDK5R1, SBNO2, POLR3E, BMP8B, DNAH17, PER1, STIMATE, HDAC11, CLPX, MAGI1, NAA16, LUC7L, EGR1, ELAC2, BAZ1A, EVC, CLASRP, RFX2, NUP85, PUM1, MAP1S, SMPD4, PIK3IP1,
RBM15B, STAG3, SFTPB, TRMT2A, PHLDA3, TM4SF20, PAPPA2, POLL, FRS3, YJU2B, SPSB1, MST1R, LOC122526780, GMEB1, EDA2R, ULK1, CD180, EFL1, TSPYL2, PAPPA, DEPP1, PCNP, GATA2, FDXR, MYO19,
PARP6, DUOX2, BAG3, XRCC3, PAQR3, CARS1, GJC2, SGF29, SLC8A2, BTG2, PLK3, VILL, CNTRL, MRM1, NRDC, KDM5C, NADSYN1, TP53TG5, PLA2G6, TCP11, STAT3, TMEM222, TM4SF4, HKDC1, GPC1,
PNMA3, HIVEP3, OXT, CCL24, KDM6B, MCCC1, TSC22D3, PYCR1, HOXA11, TRIT1, AKAP17A, NOLC1, HEYL, GSK3A, TELO2, FABP6, SRSF4, TPRA1, TBC1D10B, MUS81, ADO, CLEC10A, AP2M1

Decreased expression (180):
LDHD, CASP7, PSRC1, ZMIZ1, TARBP1, MNAT1, USP6NL, HACD3, HMGCR, PKIG, PRCP, ZNF586, B4GAT1, ANO10, TLCD3A, PROS1, MTFR1, SCAND1, PCNA, ACAA1, SLC35F2, HMGCS1, HMGA2, FGFR4, GDPD5,
PCCB, GET1, PGM1, ALDOC, GNAS, HS2ST1, RSU1, DENND2D, ITFG1, AZGP1, CD58, ERO1A, IDH1, ZNF274, PECR, ILK, SOAT2, VANGL1, ERBB2, S100A4, TCTN1, MSMO1, CRYZ, NUCB2, HMG20B,
ZNF304, ID2, POLR2I, SPDEF, VPS28, SDHB, FDFT1, ACKR3, THAP11, MPC1, HAT1, PLK1, EPB41L2, SLC25A13, PGAM4, UBE2L6, PCP4, CRELD2, NDRG3, PSMG1, SLC1A4, ANXA7, GCSH, ECH1, ADAM10,
NRIP1, ISOC1, PJA2, TCEAL4, PALS1, PTPRK, CHMP2A, IL1RAP, LGMN, SCGB1D1, ADI1, OXR1, SLC35A1, PDGFD, PEG10, FNBP1L, ZBED8, MCM10, DECR1, TCEAL1, DERL2, MYLK, IDI1, DHCR7, CDC20,
BLMH, TRIB3, TMEM254, MATCAP2, GTF2H5, ZNF329, CSTF1, TSPAN13, GFPT1, SERTAD3, TMEM50B, NFKBIA, RPIA, FAM114A1, CYB5B, ITGB8, C2CD5, TNS3, BNIP3L, RNASE4, PARP1, RDX, MN1, CHMP6, BCKDHB,
KIF14, NDUFA1, GAS2, C1GALT1C1, ZNF696, NR2F6, DERA, PMP2, AKR1D1, MCM3, MRPS16, PSME1, LOC124907782, COX17, TM9SF2, SEC61G, RGN, CETN3, NMI, BNIP3, PGK1, MACROD1, TASP1, H2BC12, HIBCH,
RNF2, CTNND2, MYL9, TPM4, SLC2A10, EBAG9, SHTN1, FBXL7, EFNA1, NDUFA3, PDCL3, GFRA1, PALMD, ST6GALNAC2, ZNF587, GPM6A, STMN1, C5, NUS1, IFIT1, HSF2BP, GTF2A2, NLRP4, HIVEP1, ANKRD46,
CCNC, IFT70A, MAP3K4, TMEM14A, HSPE1
